Organism: Homo sapiens
Source: Enrichr library LINCS L1000 Chem Pert Consensus Sigs
Set type: genes differentially expressed after treatment with a drug or compound
Resource: https://maayanlab.cloud/sigcom-lincs/#/Download

Up-regulated or higher (242):
ABAT, ABHD4, ACAT1, ADCY1, ADK, AGT, AK4, AKT3, ALDH3B1, ALDH6A1, ALDH8A1, ALG8, ANG, AOPEP, APEX1, AQP1, AQP3, ARHGEF9, ARMCX1, ATP6V1D, AUTS2, AZU1, BAMBI, BBOX1, BEX1,
BHMT, BPHL, CAPN1, CAPN6, CBS, CCDC85B, CCNB1IP1, CD200, CD9, CDC42EP3, CDH2, CDKN1B, CEMIP, CENPU, CHGB, CIAPIN1, CKB, CLNS1A, CNTN1, COBL, COBLL1, COX5A, CPE, CPT1A, CRYAB,
CRYBG1, CRYM, CSRP2, CTSD, CX3CR1, CXADR, CXCL12, CXCL2, DAPK1, DDAH1, DDX10, DLD, DMD, DNAJB4, DNAJC6, DNM1L, DNTT, DOK5, DPYS, DSP, DTX4, EAPP, EDIL3, ERBB4, EXPH5,
FAM171A1, FGFR3, FHL1, FIBP, FLRT3, FOLR1, FOXG1, FPGS, GABRP, GADD45B, GALNT12, GLYAT, GMDS, GNAO1, GNAS, GPM6A, GPRC5B, GPX4, GRHPR, HACD1, HAUS4, HBD, HIP1, HMG20B, HMGCS1,
HMOX1, IFIT1, IFRD2, IGFBP6, IL17RB, INA, IRF5, KCNAB2, KCNJ16, KCNK5, KCTD14, KRT7, LAMP5, LRRC8D, LRRN3, LTBP3, MAL, MAMLD1, MAOB, MAP2, MATN2, MDH1, MFAP3L, MME, MN1,
MT1E, MT1F, MT1H, MT1HL1, MUC1, MYO7A, MYT1L, NAP1L3, NAV2, NCAN, NDRG2, NEBL, NEFH, NEFM, NFIB, NFKBIA, NPIPA1, NREP, NRGN, NRN1, NSG2, OGDHL, OLFM4, OXA1L, PAH,
PAK1, PAPSS2, PBLD, PCLAF, PCNA, PCP4, PDLIM2, PEG10, PEG3, PFKL, PFKP, PGAM1, PHACTR2, PIK3C2B, PKD2, PLAAT3, PLEKHB1, PLLP, PMP2, PNMA8A, POLD3, POLR2E, PPL, PPME1, PPP2R2B,
PRKAG2, PRKCA, PROM1, PRRG4, PRUNE2, PTGIS, PTPRO, PXMP2, RASA4, RBM34, RBP4, RGS4, RGS7, RPP40, RPS5, RRAS2, S100A10, S100A14, SAMD4A, SC5D, SCAND1, SCG2, SCG3, SCG5, SCNN1A,
SCRG1, SERPINA1, SERPINA6, SGCE, SHMT1, SLC27A2, SLC2A4RG, SLC37A4, SLC38A1, SLCO4C1, SLPI, SMC1A, SNAP25, SNX11, SNX5, SORBS2, SPARC, SPINT2, SPTSSA, STMN2, SV2B, SYT1, TAC1, TAGLN3, TALDO1,
TIMM8B, TNFRSF11B, TNFSF13, TNS3, TOX, TRIM29, TSC22D3, TYMS, UCHL1, UQCRC1, VPS51, VSNL1, XPO7, YIF1A, ZIC1, ZNF274, ZZZ3

Down-regulated or lower (244):
CEBPB, CYP26B1, IGFBP1, CHST11, AKAP12, FHL2, APOBEC3G, TGFB1, MYL2, MAGEB2, SERHL2, PER2, KANK2, PURA, KRT13, KYNU, CXCL1, PRPF4, TGFBI, MYL1, TIMM17B, RBM26, CASP10, LUM, CHRNA9,
PMEPA1, ATP1A1, PCGF2, NPAS2, ABHD6, LXN, LEF1, RERE, IL1B, CD40, MAGEA3, PIAS3, LDLR, SPRY4, KLHL41, NPY1R, CASP8, ITPR3, OBSL1, CHST2, ITGAV, FOSL1, TMEM70, ASNS, SLN,
CLGN, CCL20, SIDT1, AMPD1, KAZN, CDCP1, EREG, S100A2, TPD52, ARG2, FBXO11, PAPSS1, CDC42SE1, ERBIN, MLPH, NNMT, IFITM1, MSX1, SIK1, CEACAM6, DKK2, STC1, RALB, BMI1, LY96,
KRT23, SLC35F2, GLCE, YBX3, PIGB, FTH1, CTSC, SCUBE2, CD46, TBX2, EIF5A, DCBLD2, NDN, TNNI2, TNNC1, PRDX2, PLA2G7, IFI16, BAG2, PTP4A2, FABP4, FAM3C, NR0B1, GDF15, IFI6,
MYC, AGTR1, TSPAN8, ETV5, ANKRD10, TCIM, DNMBP, TRIB3, CDK17, MDK, IL1A, CSRP3, TMC5, STEAP1, COLEC12, SLC25A14, PFN2, ACP5, CALML5, SLCO4A1, MYH1, ALDH1A2, RGS16, PDIA4, TRIB2,
IL20RA, HIC2, E2F5, UBA1, ITGB1, FKBP11, MYOT, PBX1, DNAJC12, EGR2, G0S2, E2F2, SOX9, MCFD2, MAN1C1, HHEX, MAPKAPK5, KRT19, TPST2, PCDH17, ZEB1, HOMER1, TRAPPC3, LAMB3, DCN,
SLC20A1, SOD2, RBP1, BTBD3, THBD, ADAM28, IRS2, CXCL8, FCGR2B, TBC1D8, GZMA, MLLT11, PAEP, CTSK, ITPR1, SOHLH2, TBX3, MMP9, AREG, TSPYL5, JCHAIN, SERPINE1, MFAP2, HBEGF, MB,
IL32, ATF3, CD38, CPA3, PPP1R2, DUSP6, DUSP4, SERPINB9, SPRY2, VEGFA, PLA1A, SAT1, LAPTM4B, MYH2, TIPARP, CP, PLEK2, ARGLU1, NAXD, MYBPC1, TSPAN13, RNASE1, CD163, TFAP2C, SLAMF7,
MYBPC2, TTN, GRK5, LIF, TMEM158, SLC19A2, CDC25B, SH2B3, RHOH, P4HTM, CKM, MRPS2, TBC1D9, TARDBP, SSX1, GEM, PRRX1, MOCOS, IER3, GAS7, CYB5R1, BIK, PLAC8, OSBPL10, IL13RA2,
DUSP5, CASP2, CLEC2B, SPON2, SHC1, TMX4, ACTA1, PTP4A1, PLAT, S100P, PTHLH, NES, TNNI1, TPBG, TNNC2, HMGA2, PRKCB, IGFBP4, PGC

Set: Cresol
